A549 SRT2104 1ΜM 24H
Homo sapiens, Enrichr library Sciplex Drug Perturbation Signatures 2025

Set type: genes differentially expressed after treatment with a drug or compound
Resource: https://jaspar.elixir.no/

Up-regulated or higher (500):
MLLT3, SERPINB6, CENPV, RIGI, SSR4, MARK3, THOC2, LPP, KRT8, RNF157, ADD1, EZR, ENAH, DDRGK1, REEP3, ELOB, SLC2A6, VCAN, ERO1A, CUEDC1, HMBOX1, SYNJ2BP, UBE2B, PCNX2, ANKS1A,
GJD3, NPAS2, POLN, RPL37, MLKL, SERPINE1, ARTN, IMMP2L, PERP, TNPO3, EMC4, ODR4, CRK, VPS54, HIF1A, PACS1, PDSS2, CEACAM6, HACD3, AEBP2, PLP2, IGFBP4, PLCE1, AKT3, MED12,
NUAK2, ATP1B1, S100A10, MBNL2, TNFSF15, LARS2, SUCLA2, TUFM, RNF213, MGAT5, MACF1, CELSR2, LXN, GYS1, MYOF, EIF5AL1, IGF2BP1, UBR4, SLIT3, TRIP12, EPHX1, EGLN1, RPL37A, TGIF1, KDELR1,
ANKLE2, VPS72, CCT7, PHF21A, FKBP9, CD59, SON, CTDSPL2, UGDH, RBL1, DNMBP, PLEC, WDR83OS, OAZ1, BCAR3, CLSPN, DNAJB12, CTNNA1, SLC1A5, PCMT1, ASXL2, CAMSAP2, MUSK, SBNO1, PGP,
MRPL19, BRPF3, TMED5, ADAM9, PPARG, PTBP1, SLC48A1, SMYD3, MGST3, GALNT1, CKAP4, PLEKHA7, YY1AP1, NEIL3, EMC10, RAD51B, UBL4A, HOOK2, TRIM37, MTIF2, SRSF3, ZNF609, PUM1, ARHGAP29, SPSB1,
PROC, NCOR1, NFATC2IP, PKM, PRELID2, B4GALT1, GPATCH8, PRC1, PTGS2, GALM, SPATS2L, RPL31, HSPH1, GTF2H3, GALNT2, SGMS1, TCEA1, CUX1, HEATR3, LMNB1, LDHA, RBBP7, ACTN4, TUBD1, PARD6B,
CAMKMT, CHAF1A, BRCA1, HEATR5B, DHTKD1, DIDO1, UQCRH, TPM4, SH3D19, RPH3AL, AP2M1, CNKSR3, ZBTB38, TAPBP, TMEM120A, LAMB3, MTPN, TM4SF4, KIRREL3, KRT19, TMSB10, DOCK10, PLCXD3, PHF14, RNASE12,
YLPM1, NAV2, GRID1, COASY, S100A6, ARHGAP21, SREBF2, TMBIM6, CSDE1, KANK1, ARHGEF2, PDK4, EEF1D, ITPK1, ABCC2, USP4, CTBS, COX7A2L, MRPS5, LAMP1, PROCR, SPTLC2, ACAP2, MAP4K4, CEMIP2,
TBC1D5, PSMD3, PRSS23, CLTC, ZCCHC2, GCNT2, SRGAP1, DOCK4, APPBP2, SSR2, ANXA1, ATP5MC2, SMG6, FLNA, NLRP2, MRPS11, GRB2, GFOD2, CRIM1, SQSTM1, RNF145, LOC112694756, GIPC1, MYH9, MRTFA,
ROBO1, NRP2, DHCR7, TIMP2, CTSB, CALM1, AGR2, RPS6KA6, PLCB4, PAIP2, GNAS, CTPS1, LRP10, RNF168, JUP, TPD52L1, HERC4, SLC7A5, OSBPL10, CSNK2A2, PCYOX1, GRAMD1B, CNTN1, AOPEP, HDLBP,
VAV3, YWHAQ, PHPT1, PDCD5, CAPN2, P3H4, NIBAN2, HSD17B11, ERMP1, FBXL20, NOSTRIN, NUMB, RHOA, AKR1B1, PTPN3, DPYSL2, YWHAZ, PLS3, CYTH3, KYAT1, GSK3B, GMCL1, COX8A, INPP5B, DAZAP1,
ARPC4-TTLL3, ANKRD11, EPB41L1, DENND6A, PSMC4, GNB1, DNA2, NBAS, ATL3, PLD3, AKR1C3, BSG, RC3H1, VAV2, UQCC1, SYT1, ITGA3, FBXW4, SPAG1, LPIN2, AKR1C2, CST1, STAT3, TOM1L2, CLPTM1,
CLIP2, NFIB, RPL7, ARHGAP5, N4BP2L2, BBIP1, POTEF, PLPP1, TNFRSF12A, AKR1B10, ABHD12, ACACA, CNNM2, ABI2, PHLPP1, ST3GAL1, CLOCK, C2CD5, FBXL5, NSRP1, POLK, TPM3, TARS1, EEF1A1, KIF21A,
USP40, ATP2B1, UBC, USO1, CDYL, SLC52A2, BCL2L1, NTMT1, ARID1B, ANKRD12, ZGRF1, POLR2L, SS18, DNAJC1, PID1, SUCLG1, NHERF1, XRCC6, CA8, S100A4, CDK19, MED12L, AUP1, GAPDH, OSGIN2,
TRAPPC9, SCD, TMEM135, STRBP, ATP6V0D1, CRY1, HSPBP1, POLR2J3, CASK, DAD1, WWC1, TNFRSF1A, ENSA, ZFP36L1, ST6GAL2, CAMTA1, CDK6, DIAPH1, SLC38A7, DENND1A, ZCCHC7, MRPS18A, GLS2, EREG, RSL1D1,
CAMK2G, ETV6, TMED3, WASHC5, MTCL1, FXYD5, CTSS, PCDHGA5, ATP5F1C, MEIS2, TBL1X, SH3KBP1, ARPC5, CCT3, SMU1, NCOR2, PRP4K, PIK3CB, BRAF, EIF5, DST, GPX2, CENPP, P4HB, ADAMTS10,
MAP4K5, PFN1, RTN4, MTF2, TACC1, EYA4, ANXA2, VDAC2, AKR1C1, ELOVL1, ZNF251, ADH5, RAPH1, FAM222B, UBE2L3, LURAP1L, MINK1, EEF2, CDC42SE2, PHB2, CDC42BPA, PPIB, COX6A1, ENO1, IBTK,
ABHD17B, CD151, WDR35, KRT18, FAM13B, CYRIB, EMSY, CCNI, RSRC2, AFF4, IMPDH1, ATAD1, EGFR, HECTD4, HSPD1, ATG10, SH3PXD2A, ALDH3A1, TOPBP1, SSRP1, ZFR, KCTD9, SAMD8, TLE5, ALDH1A1,
ATXN7L1, MAP3K5, GPRC5A, NQO1, ARHGAP18, UBE2Z, XRCC5, DMXL1, EXOC6B, SIPA1L1, RRP1B, RPL10A, ATL2, ECT2, RPTOR, TPR, TARBP1, NEDD4, WDR73, PUS7, SCAPER, HSPA5, DUSP4, INTS6, LASP1,
POLR1A, RSPO3, RNF167, SETBP1, NRG1, UBE2M, AK3, RFX7, VASP, PTPRK, FANCM, FGFR4, RHBDF2, CAP1, NDUFS5, AGFG2, LSAMP, FOXJ3, TGOLN2, MTOR, EIF4G3, ITPRID2, UBASH3B, GREB1, KIRREL1

Down-regulated or lower (499):
ABCC3 ABLIM1 ACOT7 ACYP2 ADCY8 ADGRL2 AGFG1 AGO2 AGO3 AGPAT3 AGTPBP1 AHI1 AHNAK2 AK8 AKAP12 ALCAM ALDH2 ALDH3B1 ANAPC16 ANKAR ANKFY1 ANXA4 AP3B1 API5 ARF4
ARHGAP12 ARHGAP26 ARHGEF11 ARID4B ARIH1 ARMH3 ARPP19 ARSD ASH1L ASPH ATP1B3 ATP2A2 ATRN ATRX AVL9 BAIAP2L1 BASP1 BAZ2B BCAT2 BCLAF3 BICC1 BIRC6 BOD1L1 BPTF BRD3
BRI3BP BTBD7 C5 CA12 CACNA1D CACNA2D1 CALD1 CAMSAP1 CASP8AP2 CATSPERB CCDC138 CCDC91 CD63 CDC27 CDKAL1 CEBPZ CENPF CEP192 CHD8 CHD9 CLASP2 CLIC4 CMC1 CMIP CNTNAP3B
COG5 COL4A3 COL4A5 COMMD1 CP CPLX2 CPT1A CTNNBL1 CYP24A1 DARS1 DCAF6 DCAF7 DCTN4 DDX5 DENND4A DENND4C DENND5B DEPDC5 DGKD DGKH DHDDS DIP2B DNAH14 DNAJC16 DNM2
DYRK1A ECPAS EFNA5 EHBP1 EIF2S1 EIF3A EIF4A1 EIF4B ELF2 ELMO1 EML4 EP300 EPS8 ERC1 ERC2 ERRFI1 ESRRA EVA1C EXO1 EXOC6 EXT1 FAF2 FAM107B FAM117B FAM133B
FAM174B FARP2 FBXO11 FBXW11 FBXW7 FGF13 FGG FLVCR1 FN1 FNBP4 FNDC3B FOCAD FOXK1 FOXN2 FTH1 FTL FZR1 G3BP1 GATAD2A GCC2 GCNT3 GFPT1 GIGYF2 GLG1 GLMN
GNA12 GNAQ GNPDA1 GPAT3 GPCPD1 GPS2 GRAMD1A GSAP GSR GTF2IRD1 GTF2IRD2B HDAC4 HEATR1 HECW1 HELZ HERC1 HNRNPA1 HNRNPU HSP90B1 ICE2 IDE IGF2BP3 IGFBP3 ILKAP IMPA2
IPO7 IQGAP1 IRF3 ITPKC ITSN1 ITSN2 JAK1 JMJD1C KANSL1 KAT6B KATNBL1 KHDC4 KIAA0319 KIF13B KIF1B KIF1C KLHDC10 KLHL5 KMT2A KMT5B KPNA2 KRT81 KTN1 KYNU LAMB1
LANCL1 LARGE1 LARP1 LARP4B LGALS3BP LGR4 LGSN LIMS1 LIPH LITAF LLGL2 LMNA LPGAT1 LRCH3 LRP6 LRPPRC LSM14A LUC7L LUC7L3 LUZP1 LYN MAML3 MAN2A1 MAP4 MARCKS
MBNL1 MDM2 MED13L MEGF8 MELK METTL2B METTL8 MGST1 MKI67 MLPH MLXIP MNAT1 MORF4L1 MORF4L2 MPG MPHOSPH9 MPP3 MPRIP MSH3 MSI2 MTA3 MTMR3 MTREX MTUS1 MUC5AC
MUC5B MYO1D MYO1E MYO6 NAP1L1 NAT8 NBEA NCAPG2 NCKAP1 NCKAP5 NCOA1 NCOA2 NCOA3 NCOA7 NF1 NFAT5 NFATC3 NFIA NINL NLN NMRAL1 NOL10 NOP53 NPEPPS NPLOC4
NPM1 NR2C1 NR3C1 NRDC NTN4 NTRK3 NUP153 NUP98 OGA OPHN1 P4HA1 PABPC1 PAFAH1B1 PANK2 PAPOLA PAPPA PARD3B PARP4 PATJ PCDH9 PCNX1 PDCD11 PDE10A PDE3A PDE4B
PDE4D PDE7A PDE8A PDIA3 PDIA4 PHC3 PHGDH PHTF1 PIGN PKN2 PLA2G4A PLAUR PLPP2 PNPT1 POLR2A PPCDC PPIG PPP3CC PPP4R3A PREPL PRKAG1 PRKCA PRKDC PRRC2B PRRC2C
PSD3 PSMD11 PSME4 PTGES3 PTGR1 PTP4A2 PTPRA PUM2 QRICH1 R3HDM2 RAB10 RAB1A RAB2B RAB31 RAD21 RAD9A RAI14 RAP1B RARS1 RB1CC1 RBFOX3 RBM3 RBM33 RBM47 RCC1L
RDX RERE REV3L RHOBTB1 RHPN2 RICTOR RNF19A RNF216 RNGTT RNPS1 RPL11 RPL13A RPL27 RPL28 RPL7A RPLP0 RPLP2 RPS16 RPS18 RPS19 RPS24 RPS5 RPS6 RPS8 RPSA
RSBN1L RUSC2 SCAF11 SCRN1 SCYL2 SEL1L3 SEPTIN6 SEPTIN9 SERINC5 SERPINA2 SEZ6L2 SHC1 SIMC1 SINHCAF SIPA1L3 SIRT1 SLC12A2 SLC22A3 SLC25A2 SLC25A43 SLC2A3 SLC30A5 SLC38A2 SLC4A7 SLC7A11
SLTM SMAD3 SMARCA4 SMARCB1 SMC1A SMCHD1 SMIM44 SMURF2 SNAP25 SND1 SNX3 SOAT1 SPIDR SREK1 SRRM1 SRSF11 STIM1 STK32B SUCLG2 SYMPK TAF1B TAF2 TAOK3 TAX1BP1 TBC1D22A
TBC1D23 TBC1D8 TCF7L2 TCP11L2 TDRD3 TEAD1 TFCP2 TFDP2 TFPI THSD7A TM4SF1 TMC5 TMEM164 TMEM245 TMOD3 TNFRSF10B TNRC18 TNRC6B TOM1L1 TOP2A TOPORS TP63 TRIM27 TSC22D1 TTC28
TTC7A TTLL10 TUBA1C TXNRD1 TYW1 UBE2E1 UBE2G2 UBE2K UBE3A UBR5 UBTD2 USP34 USP36 USP7 USP8 USP9Y VAC14 VGLL4 VKORC1L1 VPS13B VPS13C WASF2 WDR20 WDR7 WDR72
WNT7B WWTR1 XPO4 XRN1 XRRA1 YIPF4 YTHDF2 ZBTB20 ZC3H7A ZDHHC20 ZFAND6 ZFP36L2 ZFYVE16 ZKSCAN1 ZMYM2 ZMYND8 ZNF281 ZNF407 ZNF518A ZNF638 ZNF652 ZNF710 ZSWIM6 ZYG11B
